Gene list: MCF7 NAVITOCLAX 10UM 24H
Species: Homo sapiens
Database: Enrichr library Sciplex Drug Perturbation Signatures 2025
Set type: genes differentially expressed after treatment with a drug or compound
Resource: https://jaspar.elixir.no/

Up-regulated or higher (500):
IARS1, CYB561, TOM1L1, RAB1A, PRKCSH, SMARCA4, HMGCS1, PKD1, CLIP1, FOXO3, BCOR, TBL2, SAMD4A, TAOK1, MED13L, LEO1, TLE5, SEPTIN9, JARID2, MAP1B, HIVEP3, SEC61A1, AMBRA1, MEF2A, LYPD6,
RIPK1, CLASP2, EEF1A2, NEDD4, PLCG1, CA12, UGDH, SVIL, LURAP1L, AGAP1, HM13, TCF12, SHLD2, UBXN4, RBPMS, ATP9A, ELOF1, ATP13A3, DTNBP1, FGF13, SLC38A10, RPS6KL1, MTHFD1L, PDS5A, BIRC6,
PTGR1, DOCK1, RPLP1, SH3KBP1, EIF2AK3, CORO2A, LPP, PKN1, ATP6AP1, LRMDA, TRIO, CTSH, KIF5C, H1-10, ASXL2, MBNL2, EIF4G3, R3HCC1L, EIF2S3, ZNF91, EEFSEC, TMPRSS4, ACSL3, TBC1D14, DYNC1H1,
MRTFA, MACROD2, IER5L, TNIP1, KMT2E, AMMECR1, DENND5A, ECI1, CLDN7, AGPAT3, ZNF83, RAD23A, PI4KA, PTPN12, DPP9, ARID2, UBR5, RBPJ, SLC25A13, ERBB4, N4BP3, AK1, ANP32B, DUSP16, RNF138,
SERPINA2, PSME4, SLC31A1, PPFIA1, DTNA, HSPA9, GLB1, NPRL3, TYW1, TBC1D1, CELSR2, ATP8B1, SEMA4B, PLD3, MIDEAS, MMAB, MTUS1, HERC4, HOOK2, MEIS1, TMLHE, TPD52, WDR43, GLRX3, ESRP1,
RUFY1, BMPR1B, SLC25A16, AUTS2, SDHB, DCLK1, PLEKHM2, DHCR24, GPRC5A, WARS1, NXN, SYTL2, ACTR10, PKN2, WWP1, UST, TNPO1, MAP4K3, TPD52L1, INVS, EDEM3, KPNA4, ST3GAL1, TNFRSF12A, DOP1B,
GDF15, TNRC18, XBP1, ZZEF1, KIF21A, XPOT, TUBD1, GOLPH3L, RARS1, PHKB, GRB2, UVRAG, PDE8A, MSH2, ZNF609, MARK2, YARS1, SPDEF, UBR4, CCT3, USP54, RPN2, LRRC59, PDIA5, ATP2B4,
ASAP1, FRAS1, PRRT3, TBCB, NUMB, SLC25A25, JUND, GLG1, RNF41, ZFR, NCOA3, TRAPPC10, EIF4EBP1, PICALM, GREB1L, BCAS1, CCDC88C, SYNE4, BCAS4, TASOR2, RALA, CUEDC1, RPL36A, PPP2R2D, RAB11FIP3,
CA8, SCAP, LARP1B, IGFBP4, CKAP4, MTMR3, NAPG, NAV2, MBOAT1, HMOX2, SUPT3H, SETD5, LMAN2, ZFAND3, PLCB1, H3C4, WWOX, DAPK2, PODXL, CTSD, NR3C1, JMJD1C, DEPDC5, PLEKHA7, AARS1,
FLNA, IWS1, GSE1, MDK, EPB41L1, TMEM120B, EXOC6B, ZNRF1, NAA50, BCL11B, DNAJC5, HIF1A, KTN1, USP32, TRPM7, CTSA, KIF13B, NAV1, NECTIN4, YEATS2, DSCAM, SLC35F5, TRIM37, EXT1, WDR25,
SIPA1L3, BCAS3, SEMA3F, ABCC3, RPS21, MYADM, ANAPC16, SHTN1, FAM222B, RBM25, CCDC57, SLC7A5, RHOA, SMAGP, SLC44A2, MACROH2A1, AKAP1, SLC25A24, ITGB3BP, LRRC1, VGLL4, FNBP1, BLTP3A, N4BP2L2, EIF5,
PHIP, SQSTM1, ABL2, LARGE1, SRGAP1, SLC10A7, KDM4C, LGALS3, DNASE2, WSB1, DENND1A, CD151, PSD3, GOLPH3, DCUN1D4, ATXN1, TRAF3, AHCYL1, GULP1, FLNB, SFTPA2, PABPC1L, GNB1, SND1, ITCH,
RBM47, PLCXD3, TIAL1, RNF150, TTC28, SLC7A1, R3HDM1, ELOVL1, NAA25, PREX1, SCRN1, AHCYL2, P4HB, NQO1, TCEA1, IER3, PTPRE, MSI2, ZDHHC13, SRSF4, RUNX2, ZFP64, ERC1, MACF1, FOXK2,
MTMR12, ZNRF3, SLC38A2, GIPC1, STK4, XIAP, SLC3A2, TIMP3, ZFHX3, SLA2, TRAFD1, ZCCHC7, DCAF7, MYO1B, CFAP97D1, ACYP2, RPS6KB1, PUS7, WWC1, ZC3H18, SERPINA3, MLPH, SLC7A11, BATF, CHKA,
TTC6, PCBP3, CARS1, ALDH1A2, TENT2, CUX1, CD44, BAMBI, PAIP2, PCK2, TTLL10, TNIK, SDK2, DCAF5, GMDS, MNX1, PRPF3, SUMF2, CTBP2, KAZN, XPO5, IFNGR2, RASEF, SLC39A11, CAMKMT,
ESR1, PACS1, SLC30A9, METTL8, LHFPL2, ARID4B, SETX, YWHAQ, HSPA5, FUT8, DDHD1, ANKUB1, COG5, FAR1, PBX1, STC2, CHN1, ACBD6, PPP4R2, SMAD3, MGLL, ERN1, LTBR, RAB11FIP1, FAM107B,
SEM1, TANC2, SIL1, TOGARAM1, PPM1E, NUP153, APOD, STK38, LMAN1, AOPEP, NR6A1, GUSB, ZKSCAN1, RHPN2, ERI3, PCNX1, TRIM33, SEC24B, KMT2C, EIF2S2, SPATS2L, STK39, DHCR7, UBE2I, NETO2,
MAPT, SAMD12, ATXN2, AMOTL1, RAPH1, TIAM1, ATP2C2, PPP1R12B, VPS45, USP36, TGFBI, DHRS3, UGCG, GART, PHLPP2, SSR4, ANKRD11, ICA1L, GFPT1, PHACTR2, TSC22D2, ESD, SH3D19, GPR137C, CERS2,
CDC42SE2, KHDC4, ABCC1, SLC6A4, SPTSSB, KANTR, CTNND2, FNDC3B, PTGES2, ANKIB1, CD63, PTEN, ECH1, FIG4, TRPC4AP, RAD51B, TM9SF4, CLCN7, ELF3, MAPK14, SGPP1, LRPPRC, MOGS, RDH11, TIMM17B,
PLCD3, BRWD1, ZNF804B, MUSK, PRC1, ZNF710, SOCS4, DMGDH, JAK1, MED13, SESN2, ATP8B2, PHGDH, PCDHB16, UQCR11, NPTN, BICD1, PTPRK, CBX1, EEIG1, RCOR1, SPIRE1, MVB12B, SDF4, STAT5B

Down-regulated or lower (499):
ABAT, ABCA12, ABI2, ACTG1, ADI1, ADIPOR2, AFG2A, AGR2, AGTPBP1, AHNAK, AKAP9, ALDH5A1, AMZ1, ANK3, ANKRD50, ANKS1B, ANLN, AP2M1, APBB2, APLP2, APPBP2, ARHGAP24, ARID1A, ARID4A, ARL15,
ARL6IP1, ARL6IP6, ARPC2, ASCC3, ASPM, ATAD2, ATF5, ATF7IP, ATOSA, ATP6V1C1, ATRNL1, ATXN7, AZIN1, B4GALT1, BASP1, BCL2L1, BLM, BLTP2, BMP7, BMPR2, BPTF, BRI3BP, BRIP1, BSG, CACNG4,
CADM1, CADPS2, CALCR, CALM2, CANX, CBX3, CCDC125, CCND1, CCNI, CCNY, CCSER1, CD58, CD59, CD9, CDC42, CDK17, CDK6, CDV3, CELSR1, CENPP, CFAP44, CHCHD2, CHD6, CLIC4, CLINT1,
CLPTM1, CLSTN1, CLSTN2, CMYA5, CNKSR3, COL4A5, COL5A1, COP1, COX6C, COX8A, CREBBP, CSDE1, CSE1L, CSNK1A1, CST3, CSTPP1, CTNNB1, CXXC5, CYRIB, DAAM1, DDAH1, DDX17, DDX6, DENND4C, DHX36,
DIDO1, DNAAF5, DNAJB14, DNM2, DOCK4, DSPP, DSTN, EDF1, EEF1D, EGR1, EIF2AK2, EIF2S1, EIF4G1, EIF4G2, ELF2, EMP2, ENO1, ENOX2, EPB41L5, EPS15L1, ERBB3, ESYT1, ETF1, EVL, EYA2,
FANCI, FBP1, FBXL18, FER, FERMT2, FGF12, FMN1, FOCAD, FOXJ3, FOXO1, FOXP1, FZR1, G3BP1, GALNT10, GALNT6, GAN, GAPDH, GAREM1, GATA3, GFRA1, GLCCI1, GLE1, GLYR1, GNAS, GNPDA1,
GNPTAB, GOLGB1, GPATCH2, GPC6, GREB1, GSN, GTF2I, H2AZ2, H3-3B, HAGH, HDGF, HDGFL3, HDLBP, HEATR6, HECTD1, HECW2, HIP1, HIPK2, HIPK3, HMCN1, HMGB1, HNRNPU, HP1BP3, HRNR, HSP90AA1,
HSPB1, HUWE1, IDH2, IFI6, IFNAR1, IGF1R, IGFBP5, IMMT, INO80D, INPP4B, IPO7, IRF2BPL, IRS1, ITGAV, ITGB1, ITGB4, ITPRID2, IVD, JUP, KDM2A, KDM7A, KIF14, KIF23, KLHL36, KMT5B,
KNTC1, KRT19, KRT8, KSR2, KYNU, LDLR, LEPROT, LGALS3BP, LIMS1, LLGL2, LMBR1, LMNA, LRBA, LRIF1, LRIG1, LRP1B, MACC1, MAGI3, MALRD1, MAML3, MAN1A2, MAP3K20, MAP3K3, MAP7, MAPK1IP1L,
MAST4, MAVS, MBD5, MBNL1, MBTD1, MCCC2, MCL1, MCM4, MCM9, MED27, MIB1, MKI67, MLLT3, MRPL13, MRTFB, MTA3, MTSS1, MYCBP2, MYL6, MYO1E, MYO5C, MYOF, NAALADL2, NALF1, NAP1L1,
NBAS, NCOA2, NECTIN2, NEK7, NF1, NHERF1, NIN, NIPBL, NOCT, NOS1AP, NPAS3, NPM1, NPNT, NR2F2, NRCAM, NSD1, NSD2, NUCKS1, NUP210L, NUP214, NXNL2, ODF2, OGA, OGDH, OLA1,
OSBPL10, OSBPL9, P4HA1, PABPC1, PAN3, PARD3, PARD3B, PARD6B, PATJ, PAWR, PBX3, PCBP2, PCED1B, PCNX4, PDS5B, PDXK, PERP, PFKFB3, PFN1, PGR, PHF14, PHF3, PIP5K1A, PITPNC1, PKM,
PKP4, PLCB4, PLEC, PLXDC2, PLXNA4, PMEPA1, POLR2A, POLR2L, POTEF, PPA2, PPDPF, PPM1D, PPP3CA, PPP6R2, PPP6R3, PRAG1, PRICKLE2, PROC, PRR11, PRRC2B, PRRC2C, PSEN1, PTPN1, PUM1, PUM2,
QKI, RAB2A, RAB31, RABGAP1, RAD21, RANBP17, RBL2, RBM39, RERE, REST, REV3L, RFX7, RHOBTB3, RHOD, RMND1, RNF115, RPL10A, RPL12, RPL13A, RPL14, RPL28, RPL29, RPL30, RPL32, RPL35,
RPL37, RPL6, RPL7A, RPL8, RPN1, RPRD2, RPS12, RPS14, RPS15, RPS17, RPS19, RPS2, RPS23, RPS27A, RPS28, RPS3, RPS4X, RPS5, RPS6, RPS7, RPS8, RTF2, S100A10, S100A11, SACK1B,
SCAF11, SCD, SCUBE2, SDK1, SEMA3C, SEPTIN6, SERBP1, SET, SFPQ, SFXN2, SHISA9, SHROOM2, SIDT1, SIPA1L1, SKA2, SKI, SKIL, SLC24A3, SLC2A10, SLC38A1, SLC39A6, SLC4A7, SLCO3A1, SMARCC1, SMC4,
SMG1, SMIM14, SMYD3, SNRPB, SNTB2, SNX29, SNX6, SP3, SPNS1, SPPL3, SPTBN1, SPTLC2, SREK1, SRPK2, SRSF2, ST8SIA4, STAT1, STAU1, STAU2, STK24, STRBP, SUCO, SULF2, SYAP1, SYNE2,
SYT1, SZRD1, TACC1, TCF7L1, TCFL5, TENM3, TESK2, TET2, TEX2, TFDP2, TFF1, TFF3, THOC7, THRAP3, TLK1, TMBIM6, TMED10, TMEM150C, TMEM164, TMEM245, TMOD3, TMSB10, TMSB4X, TMX1, TNFRSF11B,
TOP1, TOP2A, TOP2B, TPI1, TPM1, TPM3, TPM4, TPT1, TPX2, TRIM56, TRPS1, TTC17, TUBB, TUBB4B, TXN2, TYW1B, UACA, UBE2G1, UBE2H, UBE2Z, UBE3C, UBL3, UBR3, UBTF, USP25,
UTRN, VAPB, VAV3, VCL, VCP, VKORC1L1, WAPL, WASF2, WDHD1, WDR82, YAP1, YWHAB, YWHAE, YWHAZ, ZBTB7A, ZC3H4, ZDHHC17, ZMYM2, ZMYND11, ZMYND8, ZNF562, ZNF638, ZNF652, ZNF678
